# Differential Mv4-11 Apto-253 Hours GSE111949 1

Organism: Homo sapiens
Source: Enrichr library RNAseq Automatic GEO Signatures Human
Set type: genes differentially expressed between conditions of a GEO RNA-seq study

Up-regulated or higher (250):
UBA52, UBC, RPL36, EPSTI1, PSMB1, FKBP1A, SIL1, HSPD1, IFIT1, PGBD3, CCT7, RPL36A, RNASEK, NDUFA7, NPM1, SSR4, RPL27, RHOA, BUD31, COX4I1, HSPA8, TMA7, COXFA4L2, TUBB6, AL161905.1,
HERC5, IFI27, PSMB3, BST2, UQCR10, NDUFB9, PSMC4, MRPL21, COX7B, LAPTM4B, PEPD, SNRPF, TBCA, AC104534.3, RPL8, ATP5ME, ECHS1, UBE2M, HSPA5, AC019097.7, ZNHIT1, CD320, AP2S1, TXNDC17, APP,
UNC5C, MRPL11, MANF, CMSS1, RPL35, CGREF1, TMED9, FCER2, COPE, LDHB, LGALS3BP, RPL41, MIF4GD, RPS24, SRD5A3, PSMB4, SPATS2L, SPR, RP11-34P1.2, IFI6, NUDT18, TMEM258, PPIA, ATP5MJ, LY6E,
PSME2, NDUFA3, HSPE1, MLF2, CNN2, SIGLEC1, PSMC3, ATP5MC2, CRELD2, FABP5, LAGE3, NDUFAF8, CXCL10, EIF4EBP1, ATP5MG, IGFBP2, COX8A, CTSG, PHB1, HSD17B10, PHGDH, TMEM179B, IFI44, ATP5MC1, CDK2AP2,
SHISA5, SERPINH1, MT1F, ATP5F1E, PPIH, HSP90AB1, COMT, PARP12, OASL, SEC11C, HSPA8P1, CHPF, MRPS6, SRGN, RPS29, IFITM1, IFIT5, KARS1, TOMM6, CLTB, NDUFS6, DAD1, NUTF2, RPL27A, PSMA7,
EIF3I, EMD, RPS16, ADK, SNRPD2, OAS2, EIF6, CST3, SNF8, ATP5PD, EMC10, CTD-2369P2.12, SMS, GAL, COX7A2L, RPS26, BSCL2, RPL7, HINT2, ASS1, LAP3, HNRNPC, YIF1A, CALR, SNU13,
TOMM22, RTRAF, STAT1, YBX1, IGFBP7, CENPV, VDAC1, IFITM3, NDN, OAS3, SPCS2, EIF2AK2, SOD1, GMPSP1, RPN1, NUDT8, SNRPN, ERH, OSTC, PDIA6, HSP90B1, PSMA6, SEC61G, RPL37, NME1,
RPL31, HM13, UBE2L6, EDF1, HYOU1, HSPE1P3, FXYD5, IFI44L, CSTA, DGCR6L, EIF3F, MX1, PRR13, MACROH2A2, COX6B1, LY86, RPL39, DYNLRB1, SNRPC, PRDX5, PRMT1, CD63, NBEAL1, PDIA4, ACOT7,
PPIB, S100A11, COX5B, RPL38, RPL6, SAP18, XTBD1, COX6A1, OST4, CFL1, FNDC10, CHCHD10, HLA-A, PCBD1, EEF1D, CH507-9B2.3, DNAJB11, IRF7, TPT1, ATP5MF, CLN6, MRPL37, HMGA1, ATP5MK, EEF1A2,
RPS12, ST13, HSPB1, SEM1, TIPE2, SLIRP, JUND, DDX60, HSPA8P8, NAXE, BEX3, NDUFS5, SEC61B, IFITM2, AIF1, IFI35, NDUFS3, RPL17P20, TMED3, ISG15, OAS1, RPS13, PDIA3, ARHGDIB, PSMB6

Down-regulated or lower (250):
ABCA7, AC009060.2, ACAP3, ACCS, ADAM8, ADAMTS10, ADCY7, ADGRB1, ADGRE4P, AF011889.5, AFF3, AGAP6, AHRR, AHSA2P, AIFM3, AKAP8L, AL109923.1, AL513122.1, AMY2B, ANKRD11, ANKRD36C, ANKZF1, ANO8, AP000769.1, AP1G2,
APBB3, ARHGEF40, ATM, ATP13A3, AVPR2, B3GALNT2, BTAF1, C1QTNF6, CCDC14, CCDC144A, CCDC150, CCDC78, CCDC88B, CCNL1, CCNL2, CCR6, CDK10, CDK5RAP3, CENPT, CEP152, CEP192, CEP290, CH17-5A7.1, CHKB, CIITA,
CLASRP, CLK1, COL24A1, CPAP, CPNE7, CPSF1, CREBZF, CROCCP2, CRYBG3, CSAD, CSF3R, CTB-133G6.1, CTD-2054N24.1, CTD-2245F17.3, CUL9, CYP1B1, D2HGDH, DDX11, DDX12P, DENND11, DENND3, DMTF1, DNAH1, DYNC1LI2, EIF2S2P4,
EME2, EMP2, ENGASE, ERV3-1, FAAH, FAM156A, FAM219B, FAN1, FGFRL1, FLNB, FMNL3, GAPDHP62, GIGYF1, GIPR, GOLGA8A, GOLGA8B, GOLGA8M, GOLGA8R, GPT, GSTM2, GTF2I, HECTD1, HERC2P10, HERC2P2, HERC2P3,
HERC2P9, HLA-DRA, HMOX1, HNRNPUL2-BSCL2, HOOK2, HTRA3, IKBKB, INPPL1, ITGA7, ITGAX, KCNK17, KDM5D, KHDC4, KIFC2, KLC1, KLHL17, LASP1NB, LAT, LENG8, LRP8, LRRC37A4P, LY6G5B, LYST, LZTR1, MAN2A2,
MAN2C1, MAP4K1, MAPK8IP3, MED12, MICAL1, MSH5-SAPCD1, MST1, MSTO2P, MUC21, MXRA8, MYO15B, MYO7B, MYO9B, MZF1, NBEAL2, NBPF26, NBPF8, NCR3LG1, NEIL1, NEURL4, NFATC2IP, NISCH, NKTR, NLRC3, NLRC5,
NPIPA1, NPIPA8, NQO1, NRBP2, NSUN5P1, OGA, OGT, OSBPL7, PABPC1L, PAN2, PAQR6, PARP6, PCED1A, PDPK2P, PGGHG, PI4KAP1, PILRB, PKD1, PKD1P1, PLCB2, PLEC, PLEKHM1P1, PMS2P9, PNISR, PNN,
PRPF39, PRRC2C, PRSS53, PTAR1, RFX8, RGL2, RHPN1, RNPC3, RP11-1212A22.4, RP11-22B23.1, RP11-435I10.4, RP11-488L18.4, RP11-542C16.2, RP11-632K20.7, RP11-958N24.1, RP4-800G7.2, RRN3P2, RSRP1, SEC31B, SGSM2, SGSM3, SH2B1, SIGLEC17P, SLC25A37, SLC6A6,
SLC9A3, SMG1P2, SPEN, SRRM2, SS18L1, STAB1, STAG3L1, STAG3L5P, SUGP2, SULT1A4, SUZ12P1, SYT2, TAF1C, TCIRG1, TEP1, TIFAB, TMEM198B, TPM2, TRIM52, TRIM73, TTC14, TTLL3, TUBGCP6, TUT4, TYK2,
UBA7, UBXN11, VAMP1, VENTX, WASH5P, WDR11, WDR27, WDR90, XXBAC-BPG32J3.20, ZBED6, ZDHHC11, ZFC3H1, ZNF117, ZNF251, ZNF266, ZNF276, ZNF321P, ZNF331, ZNF354B, ZNF37BP, ZNF469, ZNF511-PRAP1, ZNF589, ZNF692, ZNF83

Study: GSE111949
